# Gentian Violet-18 mg/kg in Corn Oil-Rat-Liver-5d

Organism: Rattus norvegicus
Source: Enrichr library DrugMatrix
Set type: genes differentially expressed in rat or human cells and tissues after a compound
Resource: https://ntp.niehs.nih.gov/drugmatrix/

Up-regulated or higher (293):
A2m Abca8a Acaa1b Acox1 Acsl1 Acta2 Adh1c Auh Aif1 Akr1d1 Aldh3a2 Amacr Apcs Apoa2 Apoe Arap1 Arf5 Arhgap8 Asgr1 Aspg Tat Atp5mc3 Atp5mf Azgp1 Bsg
Btbd1 Btg2 C13h1orf115 C1h19orf12 C1qa C1qb C1qc C1s C2 C3 C4bpa C4bpb C9 Canx Carhsp1 Ccl6 Cd302 Cd36 Cd63 Cdc50a Cebpd Cept1 Cfi Chac1 Chka
Chpt1 Clec4f Clu Comt Cp Cpb2 Cpne8 Cpq Csrp1 Cth Ctsd Ctss Cxcl1 Cxcl12 Cyb5b Cyp1a2 Cyp2a2 Cyp2c6 Cyp7a1 Dcxr Ddhd1 Depp1 Derl1 Dnajc3 Dram2
Dstn Dusp3 Ebp Ebpl Ece1 Eci3 Eef1b2 Ehhadh Lbp Eif5 Emc3 Erlin1 Erp29 F10 Fads1 Fads2 Fah Fam237a Fasn Fbp1 Fcna Fgb Fgfr2 Fh Fmo5 Ftcd
Fth1 G3bp2 Gcgr Gck Gdi2 Glod5 Gls2 Gmfg Gnmt Gpm6a Grpel1 Gsap Hao2 Havcr1 Hebp1 Herc4 Hhex Hmgn1 Hmox1 Hnrnpk Hnrnpm Hp Hsd17b6 HSD3B Hspa5
Hspb8 Hspe1 Il1rap Il33 Insig2 Irf2bpl Itih3 Itih4 Jak3 Kat2b Pnp Kmo Lamtor2 Lcat Lcn2 Ldhal1 Litaf LOC120101643 Lrg1 Lrpprc Lsr Lurap1l Lyve1 Lyz2 Maob
Marveld1 Mbl1 Mgat4b Mgst1 Mpnd Mrps28 Mrps5 Msmo1 Mtarc2 Myh9 Nek6 Net1 Nherf1 Ninj1 Nipsnap3a Nit2 Nme2 Notch2 Npc2 Nqo1 Nr1h3 Nrbp2 Nsdhl Nupr1 Oaf
Oas1k Orm1 Os9 P2ry2 P4hb Pacc1 Pcbp1 Pck1 Pcolce Pcyt2 Pdia3 Pdia4 Pdia5 Pdk4 Pfdn5 Pgap6 Pgk1 Pgm1 Pgrmc2 Phb2 Pigr Plaat3 Plbd2 Plekhb1 Plg
Pmvk Pnrc1 Prkar2a Prxl2b Psmb10 Psmb9 Psme2 Pxmp2 Pyroxd2 Rab38 Rab5if Raly Rbis Rbp1 Rcl1 RGD1564906 RGD1565157 RGD1565889 Rida Rnd2 Rnf130 Rnf139 Rpsa S100a9 Scp2
Sdcbp Sdf2l1 Sec11c Sec22b Selenof Selenop Selenow Serpina10 Serpina11 Serpina3n Serpina7 Serping1 Shb Shfl Shmt2 Sigmar1 Skap2 Slc16a1 Slc19a2 Slc25a10 Slc27a2 Slc38a2 Slc38a3 Slc38a4 Smim14
Sod2 Sqor Srd5a1 Srsf5 Ssx2ip Stap2 Stard10 Stat3 Suclg1 Sult1a1 SULT1C1 Sult1e1 Swi5 Tbca Tcea3 Tgoln2 Timm10 Tm4sf4 Tmbim6 Tmed2 Tmed9 Tmem150a Tmem176a Tmem254 Tmem97
Tmem9b Tprg1l Trib1 Trim5 Tsc22d1 Tspan12 Ttc13 Tyrobp Ube2b Ube2l6 Ubqln1 Ung Upb1 Vegfa Vtn Xylb Zfp36l1

Down-regulated or lower (307):
Aadac, Abcb6, Abcc2, Abhd14b, Acaa2, Acadl, Acadm, Acadvl, Acat1, Acly, Acsl4, Adora3, Ahcy, Akr1a1, Akr1c14, Akr7a3, Alad, Alas2, Alb, Alcam, Aldh6a1, Amfr, Anapc11, Ang, Aox1,
Apoa1, Apoa5, Apoc1, Arl6ip5, As3mt, Asgr2, Atp5f1c, Atp5mc1, Atp5po, Avpr1a, Baat, Bach1, Bckdhb, Bola1, Bri3, Btf3, Bzw1, C1qbp, Ca3, Cavin3, Cdc42, Cdo1, Cela1, Cert1, Ces1c,
Ciapin1, Cisd1, Clcn1, Cldn3, Clk4, Clpx, Cmbl, Cops9, Cox14, Cox5a, Cox7b, Cpn1, Cpt1a, Creg1, Crem, Crot, Csad, Csde1, Ctdsp1, Cyb5a, Cycs, Cyp2c11, Cyp2c22, Cyp2e1, Cyp2f4,
Cyp3a18, Cyp3a23-3a1, Cyp4f6, Cyp51, Dapk1, Ddc, Decr1, Dhrs1, Dio1, Uox, Dpp4, Dsp, Eif2s1, Eif3g, Eif3h, Eif4g2, Enpp1, Enpp2, Ephx1, Faap24, Fabp1, Fabp7, Fam98a, Fbxo9, Fcgrt,
Fetub, Fmo1, Fmo3, Furin, G6pc1, Gamt, Gars1, Gbe1, Gc, Gclc, Gclm, Glul, Glyatl2, Gnb1, Grhpr, Gspt1, Gsta2, Gstm1, Gsta3, Gstt3, Haao, Hacl1, Hadh, Hand1, Herpud1, Hmga2,
Hprt1, Hrg, Hsd17b2, Hspa8, Hspb3, Ibsp, Id3, Igfbp3, Immt, Ing4, Inhbe, Inpp5d, Isca2, Ivns1abp, Jagn1, Kcna2, Lage3, Lamp2, Ldha, LOC100125365, LOC679725, Macrod1, Man2c1, Map2k5, Mat1a,
Mdh2, Mfsd2a, Mgat3, Mif, Mpc1, Mpp1, Mrfap1, Mrps24, Mrps25, Mrps30, Mrps35, Msl2, Mvd, Napa, Naxe, Ndufa10l1, Ndufb11, Ndufb5, Ndufs7, Nedd4, Nedd8, Nlgn2, Nme1, Nme3, Nop9,
Nr1h4, Nrep, Osbpl9, Osgin1, Otc, Pah, Papss2, Pccb, Pcsk7, Pebp1, Pecr, Pemt, Pet100, Pfkfb1, Pgam1, Pgrmc1, Pigu, Pklr, Pnpla2, Polg2, Pon1, Ppa1, Ppp4r3a, Prdx1, Prdx2,
Prdx4, Prg2, Prlr, Prodh2, Prph, Psma4, Psmb3, Psmb7, Psmc1, Psmd2, Psme1, Psme4, Psmg1, Ptgis, Ptgr1, Pts, Pttg1ip, Pxmp4, Qprt, Rab29, Ran, Rarres2, Rdh16, Retsat, RGD1561181,
Rhoa, Rmnd5a, Rnase4, Rnls, Rnpep, Rpl10, Rpl10a, Rpl12, Rpl29, Rpl32, Rpl35a, Rpl39, Rpl6, Rps11, Rps15, Rps17, Rps19, Rps3a, Rps6, Rps8, Sc5d, Scarb1, Sds, Sephs2, Serf2,
Serpina3c, Serpina3m, Serpind1, Sert1, Slc10a1, Slc22a18, Slc25a25, Slc25a30, Slc2a2, Slc37a4, Slc39a4, Slc66a2, Slc7a9, Slpi, Smad5, Smpd1, Snrnp25, Snw1, Sod1, Sparc, Spcs3, Spp2, St3gal6, Stac3, Stmn1,
Stmp1, Stt3b, Sult2a1, Sumo3, Tcp1, Tent2, Timm13, Tmed10, Tmed7, Tmem14c, Tpsb2, Tpt1, Tsku, Tst, Tubb4b, Txn1, Ubl4a, Ugdh, Ugp2, Ugt2b15, Uqcrh, Urah, Urod, Use1, Usp3,
Vkorc1, Wbp1l, Wbp2, Wdr11, Zfp354a, Znrf1
